Gene list: CPC002 HCC515 6H-cinobufagin-10.0
Species: Homo sapiens
Database: Enrichr library LINCS L1000 Chem Pert
Set type: genes differentially expressed after treatment with a drug or compound
Resource: https://clue.io/

Up-regulated or higher (69):
CPD, ANGPTL2, HOMER2, APMAP, DGCR11, TRAPPC11, ST6GAL1, PAIP1, TRIM13, ECH1, KCNK1, ATP2B1, APOBEC3G, PPP1R17, CHML, DHRS7, GPR137, CD7, ADCY2, PNP, CCNC, MARCHF6, DHRS12, AK2, PLCE1,
DHPS, FBXL12, GPR107, CHD8, TMEM74B, ARID1A, CDH15, UTP14A, CR2, CCL25, CDC14B, CCDC59, ITGA4, CA14, LAP3, ACSF2, ODAD2, CCDC81, ENPP1, HLA-DRA, GATA3, DSN1, CASP10, FAM234B, APOO,
MPIG6B, TAF1A, AURKB, PAX4, FBXW10B, GPC1, C11orf71, CLCC1, RAD50, CEP76, AMDHD2, EIF4E, PGRMC1, JUN, ANKRD10, AASS, PRCP, HNF4G, ASRGL1

Down-regulated or lower (67):
RECK, SLC19A4P, MTMR1, SINHCAF, C1RL, ZNHIT2, HSPH1, LCOR, EGFR, TOX4, BMAL1, ZNHIT6, AGO1, IGHM, IFT74, ZSCAN12, ACTL7A, KDSR, GDPD5, ZNF783, TP53BP1, ANKRD2, ALDOA, CYB561, RABEPK,
GNL3L, PVR, B4GALT7, MBD3, RFC2, CLEC2B, ABHD6, SHB, ART3, HS3ST3A1, CEP135, CANT1, MELK, EML3, NAV2, CSNK1G1, ZNF79, BNC2, CAPN1, ACTL8, CLEC1B, CCNB2, IPO13, NPAS2, ASAH1,
AP3S2, FUBP1, ATF7IP, ACO2, HTR3A, DOC2B, DENR, DOCK6, HFE, CD3E, CENPC, COPZ1, EIF5B, ALDH9A1, IDH2, CCL5, DMAC2
